Organism: Homo sapiens
Source: Enrichr library Ligand Perturbations from GEO
Set type: genes differentially expressed after treatment with a ligand
Resource: http://www.ncbi.nlm.nih.gov/geo/

Up-regulated or higher (331):
ABCC6P1, ABCG1, ABCG8, ACTL7A, ADGRG1, ADM, AFMID, ANGPTL4, ANKRD50, ANP32CP, ANXA8, APOL3, ARHGAP36, ARHGAP5-AS1, ARHGEF18, ARID3A, ARRDC2, ATF3, AZGP1P1, BAMBI, BCL2L11, BCL3, BCOR, BHLHE40, BMF,
BOLA3-DT, BPIFB1, C11orf40, C16orf89, C19orf73, C3orf52, CA5A, CCDC116, CCDC144CP, CCDC159, CCN1, CCN2, CCNA1, CD300LF, CDC42EP3, CEBPA, CHP2, CITED4, CLCF1, CNTNAP1, COL19A1, COL1A1, COL6A3, CRIP2, CRY2,
CSRNP1, CTXN1, CXCL13, CXXC4, CXXC5, DACT2, DDIT4, DEFB121, DKFZp434L192, DLX2, DMRTA1, DNMT3B, DNMT3L, DUSP26, ECRG4, EDAR, EFCAB12, EFNA1, EFNA3, ELF4, ENTPD2, ETS2, F3, FAM110D, FAM177A1,
FAM43A, FAM47E, FBN3, FCGBP, FCGR3B, FGF13, FLJ13744, FLJ32255, FOSB, FOXR1, FRMD6, FST, FSTL3, FURIN, FXYD7, GADD45B, GALR1, GATA3, GBX2, GCM1, GJA1, GJB4, GJC2, GJD4, GNA14-AS1,
GPR157, GPR3, H1-10-AS1, HBBP1, HBM, HCRTR1, HDHD3, HES1, HEY1, HMOX1, HOXA10, HOXA4, HOXA9, HOXB-AS4, HOXC13, HOXD11, HSD3B2, HSF5, HSH2D, HSPG2, ID1, ID2, ID2B, ID3, ID4,
IER2, IER3, IER5L, IFFO2, IFI6, IGHV7-81, IL11, IL17B, IL40, IL4I1, IRF2BPL, ITPRIP, JMJD1C, JUN, JUNB, KCNA3, KCNA4, KCNH4, KCNJ16, KCTD11, KDM6B, KIAA1659, KIF17, KIF27, KIRREL2,
KLF10, KLF4, KLF7, KRT80, LBH, LFNG, LHFPL5, LILRA3, LINC00261, LINC00312, LINC00408, LINC00479, LINC00567, LINC00842, LINC00887, LINC00934, LINC00963, LINC01012, LINC01180, LINC02880, LITATS1, LOC100128416, LOC100129112, LOC100129516, LOC100130992,
LOC100134368, LOC100287024, LOC100287676, LOC100287877, LOC100288310, LOC100288618, LOC100289465, LOC100505764, LOC100505820, LOC100505928, LOC100506171, LOC100506446, LOC100506577, LOC100507073, LOC100510640, LOC100510692, LOC101927592, LOC101927722, LOC101928401, LOC101928565, LOC101928940, LOC101929089, LOC152286, LOC339807, LOC554207,
LOC643623, LOC643923, LOC646588, LOC727820, LRRC69, LTA, MAF, MAFB, MAFK, MAGEL2, MAP1LC3B2, MAP7D1, MARCHF11, MDK, MEF2B, MEPE, METRNL, MEX3B, MGAM, MIR181A2HG, MIR22HG, MIR23AHG, MN1, MRGPRF-AS1, MYLK2,
MYOCD, MYRFL, NCF2, NHLH1, NKAIN1, NOG, NPPC, NRARP, NSG2, NUAK1, ODAD1, P2RY2, PALM2AKAP2, PCNX3, PDILT, PFKFB3, PGM2L1, PHETA1, PI3, PIM1, PITX3, PKDCC, PLAU, PLAUR, PMEPA1,
PNMA1, PPP1R14C, PPP1R3B, PRKAG2-AS1, PRKCD, PRO2012, PROC, PRR23D2, PRRG4, RARA-AS1, RASGRP1, RBM12B-AS1, RELN, RFPL1S, RHOBTB2, RHOC, RIPK4, RND1, RPS6KA2-AS1, SACK1G, SAMD11, SAP30L-AS1, SCARNA2, SEC14L1P1, SEPTIN12,
SEPTIN3, SERPINE1, SERTAD1, SERTAD3, SERTAD4, SHISAL1, SIM2, SIX3-AS1, SKI, SKIL, SLC20A1, SLC25A21-AS1, SLC30A1, SMAD7, SNAI1, SNAI2, SOX4, SOX8, SPACA7, SPRY2, SRY, SSTR5-AS1, STX1A, SYNDIG1, TCIM,
TCN1, TEKT1, TGFBR1, TGM1, THSD1P1, TIGD3, TIPARP, TMEM88, TNFRSF12A, TNFRSF1A, TNS4, TPSD1, TPSG1, TREML2, TRIM47, TRIML2, TUBA4B, TUFT1, ULK1, UPP1, VGLL3, WDR91, WNT11, ZBTB7B, ZC3H12A,
ZFP3, ZFP36, ZFP36L2, ZNF556, ZNF595, ZNF835

Down-regulated or lower (269):
OGDHL, LOC100287407, TSBP1, JCHAIN, FBLN2, LINC01104, CITED2, LACRT, ALDOAP2, LRRC61, MMP17, LINC00917, TMEM238, GPX2, PPP5D1P, LOC285500, TCHH, ICMT-DT, MYOZ1, CXCL1, PLCD1, LOC100130054, FRY-AS1, CR1L, LIME1,
LOC727869, C1orf116, PDK4, NFKBIZ, IZUMO1, NBPF8, LINC00683, ZNF781, FAM228A, PSG2, FBP2, PRB1, PRB3, TAF1L, RSRP1, C14ORF56, TBC1D10C, CCR5, TRPM2-AS, C1orf162, TEX44, DELEC1, LOC100129175, TENT5D, CAVIN2,
SLC10A1, MBL1P, RNASE11, TSEN54, CATR1, S100A12, GNGT2, GPR25, RBM24, ZBTB46-AS1, PPP4R3C, HHATL, IZUMO2, FOXA2, CPT1C, VN1R4, DNAH8, CBLN2, MAK, LOC100506480, CXCL8, LINC00309, NALCN-AS1, LOC285389, PRAMEF1,
FLRT3, RASSF10, NRG2, LOC284244, NBAT1, C19orf18, ZBED8, SLC52A1, WDR38, ST6GALNAC2, CIMIP5, LINC01101, INHBB, CPO, KIT, WDR11-DT, KRTAP2-2, LOC100506557, CT47A7, LOC149401, DAPK1-IT1, NFYC-AS1, SLC26A3, TECTB, IQCF6,
SLC4A3, CCL20, EHF, DUSP10, CHRM5, MATK, CELP, AEBP1, PTGS2, PLK2, LOC146513, ASB3, SLC35F4, SLITRK2, LINC00588, LOC100506418, TMEM71, NABP1, UBASH3A, CPA3, TAAR2, ZNF517, ERVFRD-1, TUSC8, HRC,
NKG7, BCL6, RUSC1-AS1, LOC101929488, FOXA3, DNAJC27-AS1, PNCK, ZNF155, LOC728805, OVOL3, CEBPD, OR7A5, LOC280665, CSAG3, LGI2, SLC18A2, KCNJ2, AQP8, PALM2AKAP2, KRTAP2-4, LINC01121, LOC154872, IFNK, SDR9C7, LOC100288810,
CABCOCO1, NPB, ZCCHC13, SCNN1D, LTC4S, TREX2, USHBP1, LOC388942, TAS2R3, KLF5, LOC100506445, LOC150051, CD33, TCAP, LOC283868, LINC01816, LOC157503, GOLGA2P2Y, LRRC2-AS1, STAG3, LOC100132460, SPART-AS1, SUGCT, LOC389332, TENT5A,
MCHR2-AS1, IGKV1OR2-108, TXNIP, LOC101928937, WFDC6, ZNF503-AS1, ART5, ZNF861P, LOC100130700, GADD45A, ANKRD1, LINC00561, CA10, CFAP107, LINC00445, LOC200772, PHLDA1, APOL5, RHBDL1, ARHGEF5, LHFPL3, PRAC2, CPS1-IT1, CFAP97D1, LOC101929312,
ITGB7, PAEP, LOC101928231, LOC101927843, LOC146795, DEFB103B, CXCL2, DNAJB4, LOC101927159, CYMP, DNALI1, CFAP57, PCK1, CXCL3, GADL1, LOC100287807, GNMT, NEURL3, TEX28, FFAR2, TNFSF18, MC3R, OCA2, KNCN, NSAP11,
DUSP5, MTNR1A, GPR45, OSR1, KRTAP11-1, LOC646522, HTR7, LPIN3, DEFB123, LOC440602, CD27, KLHL30-AS1, MS4A6E, SPANXA1, KCNH8, FAM170A, OSGIN1, TMEM235, PDE4B, RTP5, LINC01347, HHEX, CHAD, ZC3H10, FAM151A,
KCNE4, TRHR, HJURP, LRRC3, SLC6A18, ZNF425, LINC00163, ANXA1, LOC102723448, GDF15, TMEM255B, LOC255654, CRLF2, LOC100132005, LOC100505606, SPMIP11, DDIT4L, LOC401176, MIR30C2

Gene set: TGF-beta_human_A549 epithelial cells_GDS3710_ligand:247
Study: GDS3710
